Silenced gene: DPPA4
Species: Homo sapiens
Database: CM4AI KOLF21J CRISPRi Gene Perturbation Atlas, Harmonizome

Up-regulated genes (221):
ABHD5, ACP4, ACSL5, ADAM8, ADAMTS15, ADAT3, ADGRE3, ADGRG7, ADRA1B, AFG3L2, ALDH1A1, ALDH3B1, ALX3, ANKRD63, ARHGAP29, ARHGAP40, ASB4, ASCL3, AZGP1, BCL2A1, BFSP2, BLMH, BTBD6, C3AR1, CACNA1S,
CALCA, CCDC13, CCDC9B, CCN5, CCNB3, CCSAP, CD160, CEP70, CFAP184, CFAP206, CFAP47, CFAP99, CHTF8, CIMAP1D, CLDN15, CLEC14A, CLEC20A, CLIC5, CLXN, CSAG3, CXCL13, CYP4F12, DAO, DDX43, DES,
DLGAP5, DLX4, DNAAF19, DNAAF8, DRC12, DUSP29, DZANK1, EFR3A, ELAVL4, EREG, ERFL, ERVW-1, EXOC3L4, FAM228B, FAM240C, FAM3D, FAM43B, FBXO47, FGF23, FGF6, FOXC1, FOXP1, GAL3ST2, GAPDHS, GLYCTK,
GNB5, GOLGA6A, GPR35, GPRC5D, GSX2, HBA2, HHIP, HK3, HLF, HMX3, HOXB1, HRH1, HS3ST6, HTR1E, IDI2, IFNL4, IFT57, IGSF11, IL4I1, IMPG1, INSM2, ITGAL, KCTD20, KIAA1217, KIF19,
KLC3, KLHDC1, KLHL30, KLK15, KLLN, KRTAP5-11, KY, LCN15, LEP, LILRA4, LIN37, LOC112694756, LRIT3, LRRC73, LRRD1, MAP3K5, MARCOL, MEOX2, MGAT4D, MINAR2, MLN, MPIG6B, MS4A5, MSC, MTTP,
MYH11, MYL10, MYT1L, NANOS2, NDUFA1, NFE2, NHLRC4, NOX3, NPIPB8, NPY5R, NTN5, NWD1, OLIG2, OR2T8, OR51I1, OR6C1, OTOP2, OTP, PANO1, PAPOLB, PAX5, PCDHA5, PDF, PDZRN4, PGAM5,
PIGK, PLK5, PLXNB3, PM20D1, PNPLA1, PROX2, PRSS33, PRSS36, PRSS38, PTPN7, PTPRC, RAB7B, RASA4B, REG1A, RFX6, RGPD8, RNF222, RPRML, RSAD2, SCGN, SETDB1, SH2D6, SHLD2, SHOX2, SLC15A5,
SLC24A3, SLC36A2, SLC44A4, SLC5A1, SLURP2, SMIM17, SP100, SPAG6, SPDYE9, SPMIP8, STK31, STK40, STMN4, TAX1BP3, TBC1D26, TBC1D28, TERB2, TEX11, TM4SF19, TMC2, TMEM151A, TMEM170B, TMEM272, TMEM88, TMPRSS11F,
TNFRSF25, TNFSF4, TSPAN32, TTLL13, TYR, TYRP1, ULBP3, VAX2, VSX2, VTCN1, VTN, WDR87, ZAP70, ZBTB16, ZCCHC12, ZIC4, ZNF541, ZNF70, ZNF750, ZNF831, ZSCAN5A
